Organism: Homo sapiens
Source: CM4AI KOLF21J CRISPRi Gene Perturbation Atlas, Harmonizome

Up-regulated genes (247):
ABCA13 ACER1 ADH1C ADRB1 AKNAD1 AKR1B15 ALDH3B2 ALPG AMER3 AMIGO2 ANKRD34A ANXA2R ARL1 ARL17A ART1 ASCL3 ATP5F1D BCAM BICRAL BOLL BPIFB1 BPIFC BTNL8 C15orf61 C8G
CABCOCO1 CACNA1S CARNS1 CASQ1 CCDC136 CCDC195 CCDC87 CCR4 CD226 CD300LG CD93 CES5A CFAP97D2 CHLSN CHRND CIMAP1D CLDN14 CLEC12A CNGB1 CNOT2 CNPY4 COA6 COL11A2 COPS5 CPEB1
CXorf58 DBH DLX5 DNAJC30 DNM1 EBI3 ECM1 EIF2A ENAM EPC2 EPCIP EPG5 EPHB3 EPPIN ESPNL EVPLL EZHIP FABP12 FAH FAM153A FAM204A FCER2 FGFBP2 FOXA2 FRY
GALP GATA3 GBX2 GDF9 GDNF GJB6 GJD2 GLIPR1L2 GNRHR GPR183 GPR55 GPR61 GSG1L2 H2BC1 HAL HHLA2 HK3 IFT70B IGF2 IKBKB IL1R2 IL22RA1 IL5 INHBA INSRR
IPO13 IRF7 IRX1 ISLR2 JAML KAZALD1 KCNAB2 KCNK3 KCNS2 KIF4B KRTAP5-11 L3MBTL2 LACTBL1 LCN12 LCN15 LEFTY1 LENEP LGALS4 LMF1 LMX1B LOX LPA LPAR2 LRRC56 LRRC72
LRRN4 LTB LY6H MAEL MANEAL MDP1 METAP2 MT3 MYADML2 MYH8 MYOZ3 NCR3 NDC80 NIPAL4 NOC4L NPAS1 NPAS4 NR2F1 NXPE1 OLAH OR2AT4 OR3A1 OR51L1 OR51M1 OTOR
PAN3 PARP3 PARVA PATE2 PCDHB13 PCDHGA4 PDE1B PDK4 PECAM1 PIM2 PLA2G4D PLA2G4E PNLDC1 POLR1F POU4F1 PPM1M PPP1R3A PRDM7 PRSS27 PSENEN PSMA3 RAD51AP2 RAP1A RAX RFPL2
RGS4 RIC3 ROM1 ROPN1 RPA4 RPSA2 RSKR RTN4RL1 RTP3 S100A4 SAMD5 SCNN1D SELENOW SERPINA6 SERPINB3 SERPINI2 SIRT6 SKP2 SLC35A2 SLC51B SLC7A13 SMIM24 SORL1 SP140 SPINK9
SQOR SSUH2 ST6GALNAC1 STAB1 STAC2 STK39 SURF6 TAF7L TAS2R19 TBR1 TBX10 TBX22 TCAF2 TERB2 TESK2 TEX53 TIGD3 TIMELESS TMEM132E TMEM255A TMEM270 TNFRSF4 TNFRSF9 TNFSF15 TNIP3
TP53AIP1 TPD52L2 TPRX1 TRA2A TRPM5 TRPV3 TTC9C TUBA4B UNC13C UNC93B1 VCP VXN WIF1 WRNIP1 ZBTB16 ZBTB5 ZFAND3 ZNF331 ZNF534 ZNF557 ZNF575 ZPBP

Silenced gene: ZNF154
